2-aminobenzenesulfonamide-3400
Homo sapiens, Harmonizome dataset CMAP Signatures of Differentially Expressed Genes for Small Molecules

Set type: small molecule perturbation
Association: gene-small molecule associations by differential expression of gene following small molecule perturbation
Measurement: gene expression by microarray

Increased expression (100):
- RPL10 (ribosomal protein L10)
- C1QTNF1 (C1q and TNF related 1)
- ELAVL3 (ELAV like RNA binding protein 3)
- CRHR2 (corticotropin releasing hormone receptor 2)
- ERC2-IT1 (ERC2 intronic transcript 1)
- FRMD4A (FERM domain containing 4A)
- CEACAM4 (CEA cell adhesion molecule 4)
- GPER1 (G protein-coupled estrogen receptor 1)
- SPAG7 (sperm associated antigen 7)
- AHSP (alpha hemoglobin stabilizing protein)
- PLA2G2A (phospholipase A2 group IIA)
- LILRB3 (leukocyte immunoglobulin like receptor B3)
- RAB3B (RAB3B, member RAS oncogene family)
- ARAP1 (ArfGAP with RhoGAP domain, ankyrin repeat and PH domain 1)
- TPMT (thiopurine S-methyltransferase)
- ZDHHC14 (zDHHC palmitoyltransferase 14)
- AGMAT (agmatinase (putative))
- NOX1 (NADPH oxidase 1)
- ICAM4 (intercellular adhesion molecule 4 (Landsteiner-Wiener blood group))
- PCNX2 (pecanex 2)
- SPEF1 (sperm flagellar and cilia associated 1)
- MYOF (myoferlin)
- MRPL41 (mitochondrial ribosomal protein L41)
- MAP1A (microtubule associated protein 1A)
- GREB1L (GREB1 like retinoic acid receptor coactivator)
- WHRN (whirlin)
- ELP6 (elongator acetyltransferase complex subunit 6)
- KCNMB1 (potassium calcium-activated channel subfamily M regulatory beta subunit 1)
- TRBC1 (T cell receptor beta constant 1)
- TMEM212 (transmembrane protein 212)
- ZMAT4 (zinc finger matrin-type 4)
- ZC2HC1C (zinc finger C2HC-type containing 1C)
- SPTBN1 (spectrin beta, non-erythrocytic 1)
- CD48 (CD48 molecule)
- LCAT (lecithin-cholesterol acyltransferase)
- ANGPT4 (angiopoietin 4)
- HSF2BP (heat shock transcription factor 2 binding protein)
- TRPM3 (transient receptor potential cation channel subfamily M member 3)
- RUNX1T1 (RUNX1 partner transcriptional co-repressor 1)
- ACRV1 (acrosomal vesicle protein 1)
- COL6A1 (collagen type VI alpha 1 chain)
- AP2S1 (adaptor related protein complex 2 subunit sigma 1)
- CYP2C9 (cytochrome P450 family 2 subfamily C member 9)
- ATXN7L1 (ataxin 7 like 1)
- PTGER3 (prostaglandin E receptor 3)
- MADCAM1 (mucosal vascular addressin cell adhesion molecule 1)
- DGCR8 (DGCR8 microprocessor complex subunit)
- FGR (FGR proto-oncogene, Src family tyrosine kinase)
- SEMA3F (semaphorin 3F)
- TNFRSF25 (TNF receptor superfamily member 25)
- LINC00574 (long independently transcribed non-coding RNA 574)
- MYCN (MYCN proto-oncogene, bHLH transcription factor)
- ERO1B (endoplasmic reticulum oxidoreductase 1 beta)
- DNAAF11 (dynein axonemal assembly factor 11)
- CTNNA1 (catenin alpha 1)
- AFDN (afadin, adherens junction formation factor)
- INSL4 (insulin like 4)
- CAMK2B (calcium/calmodulin dependent protein kinase II beta)
- FHL1 (four and a half LIM domains 1)
- HGD (homogentisate 1,2-dioxygenase)
- GK (glycerol kinase)
- ARC (activity regulated cytoskeleton associated protein)
- KCNMA1 (potassium calcium-activated channel subfamily M alpha 1)
- MYBPC3 (myosin binding protein C3)
- SOCS3 (suppressor of cytokine signaling 3)
- PTGER4 (prostaglandin E receptor 4)
- CACNA1I (calcium voltage-gated channel subunit alpha1 I)
- POU2F2 (POU class 2 homeobox 2)
- DOK4 (docking protein 4)
- CDH8 (cadherin 8)
- ZNF362 (zinc finger protein 362)
- PRKACA (protein kinase cAMP-activated catalytic subunit alpha)
- HOXB6 (homeobox B6)
- LEFTY2 (left-right determination factor 2)
- RIMS1 (regulating synaptic membrane exocytosis 1)
- PSG4 (pregnancy specific beta-1-glycoprotein 4)
- BTF3P11 (basic transcription factor 3 pseudogene 11)
- CXXC4 (CXXC finger protein 4)
- SIGLEC7 (sialic acid binding Ig like lectin 7)
- IGL (immunoglobulin lambda locus)
- ZSWIM1 (zinc finger SWIM-type containing 1)
- COMMD4 (COMM domain containing 4)
- GPR3 (G protein-coupled receptor 3)
- OBSCN (obscurin, cytoskeletal calmodulin and titin-interacting RhoGEF)
- CHRNB1 (cholinergic receptor nicotinic beta 1 subunit)
- PYY (peptide YY)
- DHRS7 (dehydrogenase/reductase 7)
- RAPGEF5 (Rap guanine nucleotide exchange factor 5)
- DEFB126 (defensin beta 126)
- NF1 (neurofibromin 1)
- EPHB6 (EPH receptor B6)
- KCNS1 (potassium voltage-gated channel modifier subfamily S member 1)
- LY6G6C (lymphocyte antigen 6 family member G6C)
- CCR1 (C-C motif chemokine receptor 1)
- ARL14 (ARF like GTPase 14)
- CPN2 (carboxypeptidase N subunit 2)
- RNF122 (ring finger protein 122)
- SLC43A3 (solute carrier family 43 member 3)
- LCOR (ligand dependent nuclear receptor corepressor)
- TTC38 (tetratricopeptide repeat domain 38)

Decreased expression (95):
- NOCT (nocturnin)
- SUZ12P1 (SUZ12 pseudogene 1)
- ZNF280A (zinc finger protein 280A)
- MTHFD2L (methylenetetrahydrofolate dehydrogenase (NADP+ dependent) 2 like)
- YIF1B (Yip1 interacting factor homolog B, membrane trafficking protein)
- RCAN3 (regulator of calcineurin 3)
- NME5 (NME/NM23 family member 5)
- TRPV6 (transient receptor potential cation channel subfamily V member 6)
- CLGN (calmegin)
- ATP8B2 (ATPase phospholipid transporting 8B2)
- POPDC3 (popeye domain cAMP effector 3)
- PARD6B (par-6 family cell polarity regulator beta)
- SIGLEC15 (sialic acid binding Ig like lectin 15)
- CCDC186 (coiled-coil domain containing 186)
- SPEG (striated muscle enriched protein kinase)
- DYM (dymeclin)
- LAMC2 (laminin subunit gamma 2)
- KCNMB4 (potassium calcium-activated channel subfamily M regulatory beta subunit 4)
- SERPINE2 (serpin family E member 2)
- C10orf95 (chromosome 10 open reading frame 95)
- HDAC7 (histone deacetylase 7)
- SPTBN2 (spectrin beta, non-erythrocytic 2)
- A4GALT (alpha 1,4-galactosyltransferase (P1PK blood group))
- RNF2 (ring finger protein 2)
- AP1S1 (adaptor related protein complex 1 subunit sigma 1)
- PADI1 (peptidyl arginine deiminase 1)
- PHF14 (PHD finger protein 14)
- AFF4 (ALF transcription elongation factor 4)
- NXPE3 (neurexophilin and PC-esterase domain family member 3)
- RAB30 (RAB30, member RAS oncogene family)
- GPR143 (G protein-coupled receptor 143)
- ZNF480 (zinc finger protein 480)
- ARHGAP12 (Rho GTPase activating protein 12)
- ZNF304 (zinc finger protein 304)
- CRIP1 (cysteine rich protein 1)
- SEMA4A (semaphorin 4A)
- ADPRM (ADP-ribose/CDP-alcohol diphosphatase, manganese dependent)
- EDAR (ectodysplasin A receptor)
- POLM (DNA polymerase mu)
- APLP1 (amyloid beta precursor like protein 1)
- ZFHX4 (zinc finger homeobox 4)
- EMID1 (EMI domain containing 1)
- RSPH14 (radial spoke head 14 homolog)
- DDIT3 (DNA damage inducible transcript 3)
- LZTS3 (leucine zipper tumor suppressor family member 3)
- CDADC1 (cytidine and dCMP deaminase domain containing 1)
- DET1 (DET1 partner of COP1 E3 ubiquitin ligase)
- ETNK2 (ethanolamine kinase 2)
- TCP10L3 (t-complex 10 like 3 (pseudogene))
- EPB41L5 (erythrocyte membrane protein band 4.1 like 5)
- ZNF770 (zinc finger protein 770)
- SLC2A6 (solute carrier family 2 member 6)
- SYNE3 (spectrin repeat containing nuclear envelope family member 3)
- NPFFR1 (neuropeptide FF receptor 1)
- ZBTB22 (zinc finger and BTB domain containing 22)
- PCSK7 (proprotein convertase subtilisin/kexin type 7)
- BHLHE41 (basic helix-loop-helix family member e41)
- SGK1 (serum/glucocorticoid regulated kinase 1)
- CPEB3 (cytoplasmic polyadenylation element binding protein 3)
- HOXB2 (homeobox B2)
- STX1A (syntaxin 1A)
- SERPINA5 (serpin family A member 5)
- TCHH (trichohyalin)
- WARS2 (tryptophanyl tRNA synthetase 2, mitochondrial)
- UPP1 (uridine phosphorylase 1)
- SLC46A3 (solute carrier family 46 member 3)
- ARSB (arylsulfatase B)
- HERC5 (HECT and RLD domain containing E3 ubiquitin protein ligase 5)
- THRAP3 (thyroid hormone receptor associated protein 3)
- H2BC4 (H2B clustered histone 4)
- JHY (junctional cadherin complex regulator)
- LOC157562
- DSC2 (desmocollin 2)
- MFGE8 (milk fat globule EGF and factor V/VIII domain containing)
- VPS50 (VPS50 subunit of EARP/GARPII complex)
- SLC5A5 (solute carrier family 5 member 5)
- GPR157 (G protein-coupled receptor 157)
- TESMIN (testis expressed metallothionein like protein)
- TAOK1 (TAO kinase 1)
- IPO8 (importin 8)
- NIPAL2 (NIPA like domain containing 2)
- CCNK (cyclin K)
- TRPC5 (transient receptor potential cation channel subfamily C member 5)
- PPT2 (palmitoyl-protein thioesterase 2)
- DVL1 (dishevelled segment polarity protein 1)
- CYP17A1 (cytochrome P450 family 17 subfamily A member 1)
- GABRR2 (gamma-aminobutyric acid type A receptor subunit rho2)
- VPS9D1 (VPS9 domain containing 1)
- ZBTB48 (zinc finger and BTB domain containing 48)
- CIDEB (cell death inducing DFFA like effector b)
- ARHGEF17 (Rho guanine nucleotide exchange factor 17)
- GDAP1 (ganglioside induced differentiation associated protein 1)
- NALF1 (NALCN channel auxiliary factor 1)
- OTUB2 (OTU deubiquitinase, ubiquitin aldehyde binding 2)
- WDR76 (WD repeat domain 76)
